# KSR2

Organism: Homo sapiens
Source: Enrichr library LINCS L1000 CRISPR KO Consensus Sigs
Set type: genes differentially expressed after knockdown, knockout, mutation or overexpression of the named gene
Resource: https://maayanlab.cloud/sigcom-lincs/#/Download

Up-regulated or higher (244):
ABAT, ABCC5, ABCG2, ABHD3, ACKR3, ACTG2, ADCY1, ADCY9, ADNP, AGR2, AHNAK, APOD, ARMCX3, AVL9, BACH2, BAG3, BCAR3, CA12, CBS, CBX1, CCL2, CCNB1, CCNG2, CD14, CD163,
CD200, CD99, CDC20, CDH17, CDK5RAP3, CERS2, CHD1, CHD7, CHN1, CHSY1, CITED2, CLCA1, CLDND1, CNR1, COL15A1, COL3A1, CPT1A, CREB3L2, CRK, CUX1, CYP26B1, CYP3A5, DAAM2, DCPH1, DDX21,
DEFA5, DGKD, DLAT, DMXL2, EFHD1, EFNA1, EIF4G1, ELF1, ERAP2, ERBIN, ESR1, F13A1, F2RL1, FABP1, FAM222B, FCGBP, FEZ1, FNBP4, FNDC3A, FOXO1, FYB1, GAB2, GATA6, GBP2, GLG1,
GOLGA8A, GPM6A, GPR88, GRB14, GRB2, GSN, GUCA2A, HACD3, HEPH, HHEX, HIPK1, HOXB7, HOXC10, HOXC6, HSPB1, HSPE1, IER5, IGFBP2, IGFBP5, IKZF1, INSR, IRS1, ITM2A, ITPR1, ITPRID2,
IVNS1ABP, JAM3, KCTD5, KIF14, KLF4, KMT2A, LEF1, LGALS4, LONP2, LRP4, LSM5, LUC7L3, MAF, MAN1C1, MAP1A, MAP1LC3B, MAP3K1, MAP7, MATN2, MBD2, ME2, MEF2C, MEX3C, MGP, MLXIP,
MMP12, MOB4, MPDZ, MRPL18, MRPS30, MSX1, MTUS1, MUC2, MXRA5, MYH11, NBPF10, NCAM1, NCOA3, NES, NID1, NID2, NKTR, NOTCH2, NOTCH2NLA, NR4A2, NR5A2, NRCAM, NRN1, OGT, OSR2,
OXA1L, PALLD, PCLAF, PCNA, PCSK5, PCSK6, PFDN4, PKP2, PLAAT3, PLXDC1, PMP22, PNN, POLG2, PPFIA1, PPP2CB, PPP3CA, PRC1, PRPH, PSMD11, PTHLH, PTS, RAB7A, RAD51C, RDX, REEP5,
RHOB, RHOBTB3, RNFT1, RPS6KB1, RREB1, RRM2, RRS1, RSRP1, S100A10, S100A11, SAP30, SATB2, SCGB2A2, SELENOP, SERINC1, SERINC5, SERPING1, SKP2, SLC12A2, SLC20A1, SLC26A3, SLC27A2, SLC35D1, SLC39A6, SLC46A3,
SNX1, SNX11, SOX4, SPAG9, SPINK4, SRSF1, STAB1, STAR, SUN1, TACC1, TAF1D, TAF9, TCP1, TFF1, TFF3, THSD7A, TMEM176B, TNC, TOB1, TOB2, TPBG, TPD52, TPD52L1, TRIB3, TSC22D2,
TSPAN7, TYMS, UBR5, UGT2B15, UGT2B17, UGT8, VNN1, VPS28, VSIG4, WSB1, ZBTB35, ZC3HAV1, ZEB2, ZG16, ZMAT3, ZNF281, ZNF665, ZNF721, ZW10

Down-regulated or lower (244):
LTA4H SUB1 RNH1 CLGN RGS4 TFPI2 TUBA1A CCL5 COL9A2 CETN2 ANOS1 S100A7 LIMCH1 PTX3 DLK1 EGFL6 GABRP WWC1 ROBO1 CEMIP ZNF185 CGRRF1 TXNDC9 S100A8 AKR1C2
IFITM3 SLPI MLF1 PPP1R3C APOBEC3G PPBP CDH6 TCEAL9 RGS1 UQCR11 PIM1 SIRT5 TJP2 CXCL12 LCN2 EIF5A LGMN KRT14 MSLN CKAP4 LGR5 VTCN1 KRT5 CDK14 HPGD
IFI44L IFI44 PENK KCNJ15 FGFR3 AKR1B1 TIMM9 ALDH2 PAK1IP1 PPL PEG10 PTN LOX MME TYRP1 CHI3L1 GNAS FASN AQP3 DEPP1 TRIM29 XPO7 TNFSF10 LST1 TAGLN2
ACP5 ISOC2 MOXD1 PRSS8 TAPBP KRT13 PNMA2 SRGN AHNAK2 GSTP1 MLF2 LAMP3 LDOC1 UCHL1 DNAJB6 PTK7 USP18 TNS3 PRUNE2 JCHAIN STEAP1 NOX4 CRISP3 IFIT3 CFB
P3H2 SFTPD MANSC1 PDZK1IP1 FABP5 AK4 BBOX1 NQO1 NR1D2 POLR2L CALML5 S100A9 FOLR1 GMPR LPAR6 TOMM34 MAP9 SPAG16 KRT15 HINT1 SLC25A46 POLE3 TNFAIP6 NRIP3 PDZD2
BCL3 RNF167 SCGB1A1 HOPX PTP4A3 NANS SCEL TSPAN4 COG7 CRYM SSR4 GPX1 IFI6 MEIS2 FPGS SLC22A4 TMC5 GJA1 RBP4 FMO2 OAS1 GUK1 TACSTD2 TM4SF1 NXN
MDK TGM2 PPOX CD59 S100A2 NSDHL ABCC4 PPP2R3A PLPP3 SCNN1B IFIT5 MSMO1 IL1RN ALCAM COX7B ALOX5 RSAD2 COPS7A PLLP FTH1 S100A12 ISG20 QPCT PCLO TMEM45A
HERC6 GGT1 ELF3 ZNF593 CSTA RFC2 TRIM16 ID1 ECM1 STK39 PLBD1 NEFH G6PD IL7R GGTLC1 SDC1 IMPA2 PERP TNFAIP2 PITX1 ALDH3A1 RTN1 FIS1 TARP IGFBP6
PSCA GPC4 CLIC5 CLEC7A DIPK1A CYP4B1 BHLHE41 TNNT1 MALL DCN FABP7 CACNA2D2 IDO1 KRT7 IFIT1 BCAM TMED3 PALMD MYBPC1 NEBL TNNC1 RELN TSPYL5 PCSK1N PDGFRL
BCAT1 SLC31A1 BBOF1 GUCY1A1 IFRD2 CD52 CSRP2 CYB5A KLHDC3 LTF EMX2 PRMT1 ITGBL1 ARMCX1 CAPG SCNN1A GRB7 MBOAT7 AK1
